Set: Detecting Preventing Gene-Level B16 GSE60556 1
Species: Mus musculus
Database: Enrichr library RNAseq Automatic GEO Signatures Mouse
Study: GSE60556
Set type: genes differentially expressed between conditions of a GEO RNA-seq study

Up-regulated or higher (250):
1700071K01Rik, 2010001K21Rik, A530084C06RIK, Acot10, Actg-ps1, Aldoart1, Anxa2, Aox2, Ap3m1-ps, Basp1, Ca9, Cavin3, Chi3l1, Col6a1, Cox5b-ps, Csnk2a1-ps2, Emx2, En1, Ftl2-ps, Gins1, Gm10086, Gm10179, Gm10241, Gm10313, GM10721,
Gm11203, Gm11241, Gm11249, Gm11363, Gm11400, Gm11453, Gm11473, Gm11514, Gm11557, Gm12033, Gm12034, Gm12040, Gm12058, Gm12109, Gm12174, Gm12242, Gm12345, Gm12385, Gm12403, Gm12420, Gm12620, Gm12697, Gm12716, Gm12733, Gm12816,
Gm12912, Gm13315, Gm13332, Gm13450, Gm13456, Gm13493, Gm13498, Gm13508, Gm13616, Gm13651, Gm13665, Gm13733, Gm13772, Gm13804, Gm14126, Gm14237, Gm14288, Gm14382, Gm14445, Gm14504, Gm14585, Gm14586, Gm14660, Gm14984, Gm15033,
Gm15066, Gm15148, Gm15166, Gm15400, Gm15432, Gm15459, Gm15464, Gm15519, Gm15593, Gm15645, Gm15725, Gm15833, Gm15896, Gm16089, Gm16103, Gm16228, Gm16345, Gm16437, Gm16463, Gm17450, Gm17826, Gm18207, Gm18256, Gm18555, Gm19764,
Gm20458, Gm20491, Gm20760, Gm2098, Gm21399, Gm2328, Gm27021, Gm28539, Gm28900, Gm28924, Gm28925, Gm29397, Gm29605, Gm31532, Gm3436, Gm3508, Gm3745, Gm37770, Gm3788, Gm42674, Gm43555, Gm43578, Gm44156, Gm44807, Gm45219,
Gm4654, Gm4735, Gm4751, Gm4859, Gm4863, Gm4865, Gm4913, Gm4915, Gm5278, Gm5287, Gm5422, Gm5525, Gm5555, Gm5715, Gm5721, Gm5835, Gm5851, Gm5921, Gm5976, Gm5983, Gm6061, Gm6062, Gm6067, Gm6180, Gm6214,
Gm6263, Gm6429, Gm6520, Gm6630, Gm6981, Gm7114, Gm7125, Gm7244, Gm7312, Gm7329, Gm7516, Gm7541, Gm7558, Gm7593, Gm7665, Gm7693, Gm7816, Gm8069, Gm8109, Gm8146, Gm8173, Gm8213, Gm8337, Gm8379, Gm8508,
Gm8602, Gm8741, Gm8805, Gm8814, Gm8828, Gm8888, Gm8894, Gm9364, Gm9429, Gm9625, Gm9630, Grip2, Hrh1, Htra1, Insyn1, Itga7, Kansl2-ps, Klf4, Krt14, Krt18, Krt8, Lcn2, Lhx2, Mgst2, Mmp10,
Mmp3, Nkx2-2, Nqo1, Nutf2-ps2, Id3, Pcdhgc3, Pcna-ps2, Pgam1-ps1, Pla2g4d, Rbm3-ps, Rnf26rt, Rnps1-ps, RP23-179K7.3, RP23-419K14.11, RP24-163J22.6, RP24-191C23.4, RP24-325F10.1, RP24-553L18.1, Rpl15-ps5, Rpl18-ps1, Rpl27rt, Rpl3-ps2, Rpl31-ps9, Rpl32-ps1, Rpl38-ps1,
Rpl7-ps9, Rplp0-ps1, Rps11-ps4, Rps15-ps2, Rps16-ps3, Rps19-ps6, Rps2-ps10, Rps26-ps1, Rpsa-ps2, S100a10, S100a4, S100a6, Sema3f, Serpine2, Skiv2l-ps1, Slurp1, Stac2, Stmn4, Tcea1-ps1, Tmsb4x, Tpi-rs2, Ubb-ps, Ugt1a7c, Ugt1a9, Zbp1

Down-regulated or lower (250):
Fxyd4 Prdm5 Gm13255 Ywhaq-ps3 Daam2 Vpreb3 Gm11870 Spata13 Nxph3 Nxph4 Gm31663 Slc25a36 Ica1 Agrn Gm5624 Pde3a C1s1 Clca4a Zfp869 Cmah Slc6a15 Gm15481 Or55b3 Hoxb9 Cdk6
Fzd4 Zfp966 Herpud1 Gm14925 Tdg-ps2 Uba52-ps1 Btbd18 Gm6139 Pth1r H2-M5 Gm42420 Gm13331 Adam12 Gm21972 Braf Zfp398 Zfp69 Slc24a1 Hlf Stt3b Flvcr2 Cntrl Ptp4a3 Luc7l2 Txnip
Zfp948 Rln1 Pkdcc Grem1 Gm15821 Sbspon Plce1 RP23-325D10.3 Sft2d1rt Shisa2 Gm9104 Zkscan17 Gm13226 Reep6 Adora2a Meioc Slc25a18 Ptprn Mars2 Mtss2 Sulf2 5530401A14Rik Mnmip1 Wnt6 Rasl11b
AC245272.1 Wwc1 Dgke Zbtb37 Pin4-ps Sspo Tnfaip2 Jsrp1 Atrx Hook1 Trim71 Plcb1 Gas7 Gemin4 Gm14052 Ank2 Frs2 Pigm Nrbp2 Syt7 Ints6l Col20a1 Gm14018 Gm6483 Asb14
Dnhd1 Tnfrsf23 Gm13230 Gpc6 Asns Stkld1 Gm16166 Gm13160 Tnf Gm7645 Cyp4f40 Arid5b Arl14ep Ankrd53 Prn Il17ra Ddit3 Fam228b Pknox2 Cux2 GM28372 Lin7b Cracr2a Gm12353 Rps27a-ps3
Mtm1 Scn2b Gm21985 Gm7972 Gm15789 Gm14416 6820431F20Rik H3f5 Gm10123 Ttll4 Cdh11 Nr1h5 mt-Nd5 Kif21b Rflnb Dusp15 Gp9 Sema3g Lrch3 Ubp1 Drc11l Cep170b Gm14303 Gm10154 Hnf1a
Phip Ppp1r9a Bcl3 Eln Epha3 Dock11 Cfap53 Zbtb32 Gm37240 Apol7b Ckap2 Il34 Gm13290 Zfp445 Csrnp3 Gm45140 Ghrl Mdm2 Gm9923 Rasgef1c Ubr2 Ldb3 Gm13690 Slc9a5 Pus7
Eid3 Catsperg1 Rpl35a-ps5 Rpl5 Nfil3 Gm12209 3110070M22Rik Gli3 Zmym6 Amigo1 Usp36 Pdzrn3 Cabp1 Ltbp4 Gm9726 Zfp268 Caskin1 Tagap1 Gm19187 Zfp57 Caprin2 Elapor1 Atf3 Elmo1 mt-Nd6
Zfp760 Zfp746 Zbtb10 Cx3cl1 Gm13653 Rbms3 Lrp4 Adamts1 Gm21092 Smok4a Bltp3a Gm11189 Col4a1 Icosl Ero1a Adamts20 Rpl29-ps2 Aoc2 Gm17137 H2ac18 Macrod1 Kcnj4 Hrk Ccno GM9747
Map3k15 Gm8164 Hypk Asic4 1700109H08Rik Mdm4 Klf10 Gm14036 Rbbp6 Gm11627 Acvrl1 Nrxn2 Hmgb1-ps8 Slc17a9 Il1rapl2 Erp27 Slc25a23 Kpna2rt Cbx7 Gm10277 Gm10916 Erln Zfp280b Ddi2 Armcx6
